Compound: captopril
Species: Homo sapiens
Database: DSigDB
Evidence: expression signature from Connectivity Map microarrays

Down in HL60 cells (170):
ARPC2 EPRS1 GLRX3 RFC3 GLUD2 DAZAP2 RANBP9 SIGMAR1 HNRNPC SRSF1 PRRC2C GRK2 HSPA8 CXCR4 WAC GOLGA8B SH3BGRL COPS8 CLDND1 CAT NONO UQCRC2 DNAJB1 PGD GATAD1
HADHA EIF4B CD164 HOMER3 RPL10 ZWILCH NFYC LAPTM5 ERLIN1 BAX PDAP1 DCTD POGK PGK1 ALOX5AP CXCL8 ITGA4 TPM4 SLC25A6 CDC42EP3 PSAT1 POLR2J4 GDE1 SNORD14D PPIF
CCT2 GET3 P4HB MIR4745 MSH6 SLC16A3 POLR2E SDHC NXT2 GDI2 MAGOH ACLY GYG1 TAGLN2 SNORD14C UBE2M SNORD139 COQ9 ABHD17A CCZ1B RBBP4 UBC ZNF148 FUS ARF1
TRIM27 PRP4K CAPZB TMEM230 YWHAZ CAPRIN1 RFC5 HSPH1 SMC3 SNORA70 SNORD83B SUPT4H1 DEGS1 BSG MBNL1 MYDGF PSENEN RIOK3 KIF22 EIF2S3 PSMC3 CDK2 NSFL1C LSM4 WTAP
DDA1 HSP90AB1 SLC43A3 TFDP1 KIF2C CDC37 TMX1 DIMT1 PSMD1 APLP2 ENO1 MAP3K7 NFKB1 CASP2 ARPC4 WARS1 PLPBP GAPDH DHX15 HSPD1 RAC2 STIP1 GOLGA8A TUG1 GLUD1
LINC00273 RNF24 MIR3620 HNRNPF PRKDC MCM4 TKT UPK3BL1 CCZ1 DHX9 PQBP1 FH RRM1 ELAVL1 POLR2J3 RAB1A GATD3 RAD21 MAN2A1 YIPF5 CDC42 RAB5C M6PR WASHC4 EIF5A
TMED2 ACTB ARIH1 DDX11 PRPF4 XPNPEP1 AP1S2 ABCF2 ME2 PTBP1 FAM20B PPP1CA ANAPC5 POLR2J ELOVL1 RPL3 MFNG POLR2J2 HPCAL1 TXNIP

Up in HL60 cells (2):
- MTA1 (metastasis associated 1)
- OPA1 (OPA1 mitochondrial dynamin like GTPase)

Down in PC3 cells (855):
BRCC3, ZKSCAN1, AP3D1, DYRK2, SRSF7, CCNI, USP4, ZNF136, TOB2, UFL1, SPDYE2, SETP4, ENC1, PHACTR2, SYNJ2BP-COX16, PPP3CA, GTSE1, CSNK1A1, GOSR1, POM121, EXPH5, ADAM15, MARCKS, SLC23A2, NFYA,
CRBN, PCLAF, SYNJ2BP, NUBPL, HIPK2, ATM, GTF2F1, RO60, USP1, MID1, RAP2A, NUFIP1, PRPF6, SRP72, HELLS, GINS4, PPP1R10, ZEB1, GRB10, BRD2, KHDRBS1, ITGBL1, TMEM260, LOC402469, DKFZP586I1420,
FAF2, TTBK2, PLPBP, DHX29, WWTR1, FBXW12, VARS1, ATP2B1, DENND10P1, DUSP4, TBC1D3P1-DHX40P1, PPIG, ZNF430, QKI, UBE2G2, SET, GIT2, RBL2, SMARCC2, RSRP1, LPP, TWF1, GPR161, HAUS2, BARD1,
LINC00273, SYNJ2, GOLGA8A, UBE3A, ITPR1, PALLD, PRKAB2, RNFT1, GUSBP3, H3-3A, SEL1L, DAPK3, CALD1, LOC441155, PTPRF, DUSP6, YY1, BLTP2, ETV5, NAA35, NBN, SGCB, COPA, CHD4, MRPS31,
TCAF1, NPM3, GNA11, CCDC88A, TRAPPC8, PPP1R12A, KCNK1, MTCL2, YIPF6, NBPF10, ZNF37A, DHTKD1, RHOBTB3, EDEM3, SERBP1, FGFR1, OXR1, SF1, SPEN, ACBD3, PRKAR2A, PPAT, PPM1A, TNPO2, PAWR,
TSPAN5, FKBP10, MARK2, IQGAP1, PRRC1, TRIM58, GLG1, SNORA48, ATXN7L3B, PABPN1, MAFG, NUSAP1, SRSF11, ILRUN, ANKRD11, RBM25, HOMER1, MBP, ZNF814, HADHA, INSR, DSC2, SCYL2, USP33, TCF7L2,
RAB14, PDIA3, MTDH, CAMKK2, F11R, PLCB4, PDGFA, RPS11, ZBTB43, EIF2S1, RSRC2, LAMP1, VAPB, PARD3, LPIN1, LOC100506639, IFI16, AGGF1, ANKRD12, MTF2, EZR, CDC27, IGF1R, RFC5, WWC2,
DNAJC16, SKI, PLEKHB2, ETV1, ATF5, ZNF611, FOXO3, TANC2, MCM3AP-AS1, AKAP1, UBN1, NFIC, BTG1, NPEPPS, SKAP2, DSTYK, ZNF652, LRP8, NKTR, CAMSAP2, PCYOX1, MYO1C, HMBOX1, LRRC23, ZNF654,
CALU, MAP1B, MRPL57, SRRM2, PMAIP1, SLC4A7, NIP7, POLR1B, TMEM97, SYNCRIP, SOX4, SNTB2, PSMC2, CAPN2, SLC16A3, PLEKHA2, ASAP1-IT1, MECP2, CUEDC1, CCNT1, MCAM, SMC5, FICD, SLC35D1, TOP2A,
UBXN7, DLG1, NPIPB4, CRK, CHMP2B, MAN2A1, RBM41, RNF13, BAG5, SLC16A7, PPP1R9A, PUM1, MTPAP, USP10, KRIT1, ACTR2, CLDN22, POM121C, SLC39A6, SEC62, TRIM14, TNPO3, TMEM47, RABGAP1, TULP3,
RAB29, NBPF9, RAD23B, DENND1B, DLST, LARP4B, RBMS1, RANBP9, TRRAP, EHBP1, FBXO21, DKC1, CSPP1, DCAF7, MED13, JUN, DIAPH1, CRIM1, PSMD1, ELOA, SEL1L2, SSPN, SNORA56, NDE1, BRD4,
MECOM, TEAD1, KIF5B, SPAG9, MIR3652, SZRD1, BAZ1B, JRK, CHAF1A, UBXN4, PURA, PDP1, ATP6V1G2-DDX39B, SETD5, SLC7A1, CAMK2G, KDM4B, NOLC1, TMCC1, FXR1, RTN4, ADD3, GNL3L, BCLAF1, ZC3H15,
PIAS1, PGAP1, DICER1, CFLAR, CCND1, HOXC6, KLHL27, EXOC5, MIS18BP1, PKP4, KAT6B, PHF20L1, SSB, CYB561, SF3B1, SIKE1, TNPO1, ANAPC5, APLP2, PSAP, PRRC2C, UBE2J1, AMMECR1, RC3H2, SLC5A3,
TPP2, SLC35A3, TBC1D5, SMAD1, BAZ1A, CTBP2, TRIOBP, SRRM1, RBM4, KMT5B, GTF2H3, PPFIBP1, DLG5, ARL6IP5, AKAP13, ELF1, SNX27, EFNB2, BRD3, TBC1D3, EP300, FERMT2, WASHC4, ZNF124, TRA2B,
MCM4, SEC22B, PEG10, BCL7A, EIF1AX, ITCH, ADNP2, EIF3A, LYN, RFC3, EIF5B, EID1, POLQ, SART3, FKSG49, CCT2, CEP104, ANKHD1-EIF4EBP3, TOP1, PDCD6, MBNL1, GATA3, CERS6, NR1D2, NR3C1,
CKAP4, SERINC3, LRP12, MAGT1, CUL5, CPNE3, POGLUT1, PSME4, CAP2, SUZ12P1, GLI3, CHRM3, REST, RYBP, VGLL4, TENT5A, CCDC15, RRAGC, OPA3, BCL2L2-PABPN1, LIAS, PBX3, GUSBP9, HSPH1, ENPP1,
SRPRA, TGIF2, MLEC, NBPF1, TIPRL, SUGP2, NFAT5, ALMS1, PCDH9, EPRS1, NPIPB3, CLINT1, NR2F1, CEP76, SRSF10, PRKACB, CD46, SCAMP1, TXNIP, THUMPD1, SNORD10, METTL8, CLIC4, ZWILCH, PDAP1,
ACSL3, ERC1, GATAD1, PPFIA1, ZNF12, ESF1, GNB5, NUMA1, LRRFIP1, XRCC2, RAB11FIP2, KPNA3, RBBP5, MYH10, UBTF, HOXA11, DENND10, DNAJB14, GOLIM4, SORL1, ZNF281, RUFY2, LTBP1, RAC3, PHF3,
YLPM1, RAD21, GPR37, NPIPB5, GULP1, MAP3K3, CD44, KMT2A, EIF4A1, ZBTB38, RDH11, LRRC37A3, CLCN3, KNOP1, TRAK1, TFAM, SPIN1, FKBP14, VDR, IGFBP5, HSP90B1, HSP90AA1, LOC440434, ATP6V1A, ARL5A,
HNRNPUL2-BSCL2, ZNF24, NEK1, RSRC1, RBBP6, KAT6A, SUZ12, ZNF395, TRAK2, PPP1R3D, SLC25A36, MYO6, TRA2A, DDX24, KIF14, ZC2HC1A, TUG1, AP1S2, INHBA, HMGXB4, ATXN7, SON, HRH1, DEPDC1, GTPBP8,
ANK3, MACROH2A1, NAA15, FAM120A, TTPAL, LYRM2, ABHD2, HPGD, CA12, SETD2, RECQL, ZNF264, KPNB1, ATP1B1, GALNT1, LEPROT, SNAPC1, TPP1, CLOCK, SOX9, HSPA4, CEP57, DCBLD2, OTUD4, BUB1,
CEP290, RANBP2, BRCA1, TCF25, KLF5, LRRC8E, PLPP3, CSRNP3, ANKHD1, RIOK3, FAM169A, CBX6, LOC101060321, BNC2, HOXA10, FNBP1, SPOP, CHD9, ZFR, UGCG, BNIP3L, HPS5, HTATSF1, ZNF721, ZNF148,
RRM1, AK2, RAB2A, DYNC1LI2, USP12, AKIRIN1, MARCHF6, NPIPB11, PTPN11, RBFOX2, MAP4, SLC35E1, LOC100653061, ZCCHC24, NGLY1, PRDM2, ILF3, PSAT1, FUS, DHRS2, GUCY1A1, GALNT6, KIRREL1, TBC1D3F, CEP68,
PKN2, ARIH2, CRCP, DDX17, ERLIN1, MPDZ, PTPN1, USP34, DCAF13, TTC3, ZNF271P, KLF6, SMC3, YIPF5, PRNP, MMP16, NFATC2IP, GRB2, LOC100272216, PDPK1, OSBPL1A, WSB1, IL6R, TRIM2, DAB2,
AGO3, DDX18, PRPF40A, DENND5B, MAVS, RRBP1, SMARCA4, PHF20, ABLIM1, TES, MAP9, USO1, COX20, PDLIM5, NAA40, IGF2BP3, MBD4, SMARCC1, PTER, SFSWAP, MAPK14, ASRGL1, DCAF4, PLAU, EBP,
PAPSS2, TCF4, TRAM2, STK4, FZD8, TTF1, FNDC3B, PLEKHA1, M6PR, ABI3BP, CEP170, MOSPD2, TTC3P1, SMG1, DDX39B, ZNF292, KDM2A, LARP1, RPL13P5, PTGFR, RPS6KA5, NCOA1, RUFY3, LOC613037, SCAF11,
KCTD12, ARID1A, SH3BP5, CENPI, GPATCH8, LOC101060389, RNASEH1, THOC2, CDK19, SOWAHC, ZNF331, MCOLN1, TMEM63A, ALDH6A1, PTP4A2, INHBB, SPATS2L, NFIB, PWP1, PCBP2, FHL1, EGFR, F2RL1, GOLGA4, USP14,
PNISR, SMC4, ATG12, DNAJC22, ZC3H11A, PBX1, ZFHX4, HOXA5, ZMYM5, KLHL20, CDC42BPA, PTPN4, SLC25A16, SLC11A2, LDLR, MPHOSPH8, TGFBRAP1, GOLGA2, LOC101060181, PRKCI, PRPF4, RHOQ, MIEF1, KIDINS220, TOX4,
SLC26A2, HIPK1, MYO10, MIR664B, NRIP1, SRPK2, ZNF195, GTF2H4, CDS1, SKIL, PRRG4, BBX, SKIC3, CELF1, DDX52, ENDOD1, PSD3, KCNMA1, ALDH3A2, ISG20L2, SSRP1, CYP1B1, MET, DLC1, ID2,
LSM12, CDC14B, CEP350, AGFG1, UTP20, PRMT2, CSNK2A1, ZNF22, HNRNPUL2, CCZ1B, ZNF44, HNRNPR, MED1, LMNA, EIF4G1, VEZF1, KRR1, GLIPR1, KDM4A, GLTP, SQLE, SLC39A1, MYOF, BMPR2, LYST,
GTF3C4, MED13L, MFN2, SIM2, TRIM38, LYPLA1, ORC5, DESI2, DHX9, BPTF, KTN1, LIMS1, GOLGA8B, ING3, TGOLN2, NUCKS1, NR2F2, ZNF91, DBT, ATRX, OSBPL8, SEC14L1, APPBP2, SDHC, SMAD5,
ASAP1, WASL, BICD2, IL6ST, RDX, FOXO3B, CXADR, ARIH1, WAC, USP36, ZNF551, SLC38A1, MZT2B, SERTAD2, ZBTB44, MSRB2, RALBP1, NFKBIA, IVD, NADK, AHCYL1, SEC23IP, CAV1, STAG2, PALM2AKAP2,
PCLO, USP13, COIL, FEZ2, TPR, TBL1X, CAT, NIBAN1, SECISBP2L, MPZL1, PCNX1, NBPF12, SPTLC2, MIR637, MYCBP2, PLOD2, TRIO, NPAT, ZMYND8, WDR1, EMP2, RCN2, SEMA3A, SNORA67, PLEKHA5,
METAP2, SNORD84, SEC63, ZNF426, ZBTB35, ANKRD36B, KRAS, UBE2W, DCAF16, ZNF609, NIPAL3, EIF5, RBM12B, SLIT2, CERT1, PLAGL1, TANK, SSH1, AASDHPPT, WIPI2, IGF2R, RAPGEF2, CMTM6, FBXO16, CREB1,
WNK1, LUC7L3, ST3GAL1, SASH1, NCOA3

Up in PC3 cells (35):
- AMFR (autocrine motility factor receptor)
- CALR (calreticulin)
- CANX (calnexin)
- CNN2 (calponin 2)
- CTNND1 (catenin delta 1)
- CTSZ (cathepsin Z)
- EIF2S3 (eukaryotic translation initiation factor 2 subunit gamma)
- EIF5A (eukaryotic translation initiation factor 5A)
- ETV5 (ETS variant transcription factor 5)
- GLRX3 (glutaredoxin 3)
- HBS1L (HBS1 like translational GTPase)
- HNRNPH1 (heterogeneous nuclear ribonucleoprotein H1)
- HNRNPL (heterogeneous nuclear ribonucleoprotein L)
- ILF3 (interleukin enhancer binding factor 3)
- MCM4 (minichromosome maintenance complex component 4)
- MSL2 (MSL complex subunit 2)
- MTA2 (metastasis associated 1 family member 2)
- PAK2 (p21 (RAC1) activated kinase 2)
- PFDN6 (prefoldin subunit 6)
- PNO1 (partner of NOB1 homolog)
- POLH (DNA polymerase eta)
- POTEKP (POTE ankyrin domain family member K, pseudogene)
- PPP3R1 (protein phosphatase 3 regulatory subunit B, alpha)
- PRKCSH (PRKCSH beta subunit of glucosidase II)
- PTGER3 (prostaglandin E receptor 3)
- RBM14 (RNA binding motif protein 14)
- RNF19B (ring finger protein 19B)
- SLC16A1 (solute carrier family 16 member 1)
- SLC35D1 (solute carrier family 35 member D1)
- SPTBN1 (spectrin beta, non-erythrocytic 1)
- SRSF6 (serine and arginine rich splicing factor 6)
- SSR3 (signal sequence receptor subunit 3)
- TBL1XR1 (TBL1X/Y related 1)
- TCOF1 (treacle ribosome biogenesis factor 1)
- TMX2-CTNND1 (TMX2-CTNND1 readthrough (NMD candidate))
